# GSE149468 Fasting-18Hrs Mm Brain

Organism: Homo sapiens
Source: Enrichr library Diabetes Perturbations GEO 2022
Set type: genes differentially expressed in disease samples or models against controls
Resource: https://appyters.maayanlab.cloud/#/Gene_Expression_T2D_Signatures

Up-regulated or higher (217):
SPOCK3, PLPP3, PFKFB2, MON2, LGR5, BCL9, WNK3, CPEB2, MAP4K3, TRIM17, PTPRJ, WASL, AFF4, NCSTN, AGO3, OXTR, ANKRD49, CHAC2, LRRTM1, ATP2B3, TENM3, LGI4, AHR, GCFC2, ATP11A,
ZC3H12C, PCDHGA5, COX18, NUP205, CDKL4, PRSS23, AVL9, PLCXD2, IFT56, FSTL5, TRPC5, EXOC2, CDK13, FZD3, CGN, NETO1, F5, LSM7, MCM4, BMP3, WDR26, CCDC66, FOLH1, OPRK1, CSMD3,
LEKR1, MTAP, CEP95, DGKB, PHF8, SLC35C1, PDE10A, CGNL1, STXBP5L, KCNK9, SOS1, SH3BGRL2, USP54, ODF2L, DZANK1, TSTD2, REV3L, CCDC142, PHC3, SSTR4, KCNH7, SMYD4, JAG2, DMTF1, RPS6KA6,
RNF44, ZCCHC4, SLC9A7, PCDHGA3, ARL10, CADPS, DMXL1, HSD17B7, SACS, UNKL, PLAGL1, PHF12, CELSR3, BRWD3, LANCL3, ZDHHC17, TRIM65, CNTNAP3, URB1, CHM, PCDHGB2, IGSF9B, KMT2A, VPS13C, MSRB3,
CSNK1G1, SHISA6, DIP2A, MIB1, PCDHGA10, CEP128, DGKQ, NKD1, SLC35D3, MAGEE2, XPNPEP3, GPAM, DCC, STAR, CACNA1A, MBD4, FAT4, SRCAP, SLK, PCDH9, PCDHAC1, COL5A1, SLC4A10, OSBPL3, LRRC61,
DZIP3, MFRP, STYK1, SDK2, GPATCH8, RALGAPA1, NDST1, ABAT, ACAP2, VPS13A, ITGBL1, KCND3, TTC14, RANBP2, IFIT2, ATE1, ZSCAN26, FUBP1, GULP1, GSPT1, TTI1, RREB1, KCNH1, ITPKC, CCDC71L,
RALGPS1, PUM1, MTF2, FBXL20, TMEM215, IRS4, ANKRD45, PCDHA11, MYH6, SP9, RDH10, SPPL2A, MTR, FREM1, ZBTB26, ZMYND11, PCDHA12, PHLPP2, SASH1, CLDN2, CACNA1C, GCC2, CHL1, FBXO27, STK3,
DOCK9, ATL3, MEX3B, TMEFF1, NAV3, SHOX2, HTR2C, ZBTB25, DDI2, KMT2C, NEK4, GPRC5B, DHX9, INTS6, FAM120C, MTMR6, KIF21A, SZT2, UVSSA, DACH1, KDM4A, YTHDF3, ADCY6, PCDHA6, DUSP4,
ANKRD11, USP32, NR2C2, PLEKHA5, TTBK2, CKAP5, ERC2, FAM76B, ANGPT1, PDE1A, HCFC1, SAFB, UBE2G1, LMTK3, DOCK4, ZBTB5, NIN

Down-regulated or lower (174):
ACP5, ACRV1, ADAM7, AMY2B, ANO9, AOC1, APOA1, APOA4, APOB, APOC1, ASCL4, ATP12A, BARHL1, BOLL, BST1, CCDC24, CCDC63, CCL19, CD72, CD79B, CDH17, CDHR5, CDK15, CDX2, CEACAM20,
CEACAM3, CEL, CELA2A, CELA3B, CLCA1, CLCNKB, CLDN7, CLPS, CLRN3, CNGA1, COL4A3, CPA1, CTCFL, CTRB1, CTSK, CUZD1, CXCL10, DAPL1, DMBT1, DUOXA2, DUSP23, EMP3, EPCAM, EVA1C, FABP1,
FABP2, FABP6, FBP2, FCGBP, FHL3, FKBP11, FOXA3, FXYD3, GALNTL6, GATA3, GCNT3, GGT1, GJA5, GJE1, GNG13, GPX5, GSTA1, GUCA2A, GUCA2B, HDGFL1, HES2, HLX, HOXA5, HOXB1, HOXB13,
HOXB5, HOXC8, HOXD4, ICAM2, IFIT1, IGF2BP1, IGF2BP2, IHH, IL17RE, INSRR, IQCB1, ISX, ITGB6, ITLN1, JPH2, KCNN4, KLHL31, KLKB1, LCN12, LCN8, LGALS3, LHX4, LPAR4, LRRC14B, LRRC17,
LYPD8, MC1R, MEP1A, MEP1B, METTL24, MGAM, MGMT, MILR1, MUC13, MYLK4, NMI, NOS2, NPFFR1, OAZ3, PABPC4L, PARPBP, PAX8, PDE6A, PDIA2, PECAM1, PIGR, PIM1, PIWIL1, PLAU, PLIN1,
PNLIPRP1, PODNL1, PRAP1, PRR15, PRR15L, PRSS2, PTPN22, PTPRC, REG3G, RNF222, RUNX3, S100A4, SASS6, SFTPD, SIM2, SLC25A47, SLC28A2, SLC34A2, SLC44A4, SLC5A8, SLC67A1, SLX1B, SMIM24, SPATA3, SPC24,
SPINK1, SPP2, STRA8, SULT1B1, SYCN, TBATA, TFF2, TLR1, TMCO4, TMEM236, TMEM38B, TMEM54, TMIGD1, TMIGD3, TMT1B, TSKU, TULP1, UBE2U, UPK2, USP26, VPREB3, WT1, XPNPEP2, ZG16

Study: GSE149468
